Gene set: BRD-K40919711_-666_A375_6.0_h_10.0_um
Species: Homo sapiens
Database: Harmonizome dataset LINCS L1000 CMAP Signatures of Differentially Expressed Genes for Small Molecules
Set type: small molecule perturbation
Association: gene-small molecule associations by differential expression of gene following small molecule perturbation
Measurement: gene expression by L1000 assay

Increased expression (35):
1060P11.3, ANKRD10, ARPP19, AZIN1, BNIP3, CLEC7A, CLIC5, COL11A1, DDIT4, DOK5, EGR1, FGFR3, FZD6, GATA6, GREB1, GSTM3, HLA-DQA1, HSPA13, IL6, KDM3A, MXI1, PEG3, PID1, PLAGL1, QKI,
SATB2, SLC16A3, TBPL1, TES, TFPI, TSPAN7, TXNIP, VCAN, ZBTB18, ZSCAN18

Decreased expression (26):
CYB5A, WFDC2, DACH1, AKAP8, SLC12A2, DUSP4, TACSTD2, GATA3, PIP, GALNT6, SYBU, CEACAM5, AQP3, H3-3B, CCND1, HSPA1A, PLTP, CCNF, C3, MMP7, TFAP2B, MEIS1, ODAM, RARRES1, TESC,
HOPX
